CPC006 A549 6H-hdac6 inhibitor isox-10.0
Homo sapiens, Enrichr library LINCS L1000 Chem Pert

Set type: genes differentially expressed after treatment with a drug or compound
Resource: https://clue.io/

Up-regulated or higher (179):
ABCB4, ABR, ABRAXAS2, ACOX3, ADAMTS2, AIRIM, AKR1C2, ALAD, ALDH7A1, ALDOB, ANGEL2, ANKRA2, ANXA11, AP3S2, APBB2, APLNR, APLP1, APOE, AQP4, ARHGAP28, ARL4C, ARRB2, ATAD2, ATG13, ATP6V0A1,
ATP6V0A2, ATP6V1D, ATXN2L, BAP1, BAX, BEX4, BIRC2, BNIP3, C9ORF38, CA12, CA5BP1, CACNA1D, CALCRL, CAPRIN1, CCDC144A, CCKBR, CCNA1, CCNA2, CCP110, CD164, CD1A, CD1B, CD33, CD80, CDK13,
CDKN2A, CDS2, CEP68, CFH, CHMP4A, CHRDL1, CLEC16A, CLU, CNOT8, CNPPD1, COCH, COL18A1, COL1A1, COPS7B, COPS8, COQ8A, CPED1, CPNE6, CREG1, CRH, CRISP1, CTBP1, CTNNA1, CUL4A, CUL4B,
CYP11A1, CYP2A7, CYP2E1, DDX42, DDX52, DGCR8, DHRS12, DHX38, DMTN, DNAH3, DNAJB1, DNASE1L3, DNMT3L, DST, EDNRA, EIF2D, EIF3B, ELK1, EMG1, ENSA, EPOR, F7, FAM182B, FBN1, FBXL12,
FBXO24, FGF8, FLII, FOSL2, GADD45A, GHR, GNAI2, GNAI3, GRK6, GTF2H3, H2AX, HAB1, HFE, HMOX2, HSP90AA1, HSPH1, HTR5A, IGHM, ITGB3, KCNF1, KRT24, LHFPL6, MACROH2A1, MAMLD1, MAP3K4,
MCOLN1, MELK, MIA2, MPIG6B, MRM1, MTHFD2, MXI1, NOLC1, NOP14-AS1, NOTCH1, NPY, NR2F6, NRG1, NSG2, NUDCD3, P4HTM, PAGR1, PLS1, PLXDC1, PLXNA1, PMPCA, PNLIPRP2, POGLUT2, PRDX3, PRKCQ,
RAB3GAP2, RADX, RASA1, RELB, RETREG2, REX1BD, RFPL2, RNH1, SLC17A7, SRC, ST3GAL6, STK10, TAF7L, TAF9B, TEDC2, VCAM1, VEGFA, VWA7, WASHC3, XK, ZNF586, ZNF593, ZNF783, ZNF83, ZNF862,
ZNF91, ZNHIT2, ZSCAN32, ZWINT

Down-regulated or lower (146):
CISD1, CYTH1, ELAC1, KCNK5, DGKA, ERLIN1, ASMTL-AS1, MPP3, SESN1, CACNA1G, RPAP1, PUS7L, DNASE1L1, BHLHE40, CCNH, SNHG20, CDHR1, ARID5B, GABRR2, CLEC4M, CYP1A1, HIP1R, ACKR2, CDK5RAP3, ADM,
COA1, ANXA2P3, ASXL2, METTL4, TRIO, CGGBP1, CETN2, LINC01565, AKTIP, TIMM9, GAPDH, AGER, ALX3, AHSG, ADAM11, FBXO21, ADAM12, FAM32A, BMP6, CACNA1I, CASP3, NOSIP, CLN8, APOB, CCL5,
PCM1, DCAF8, RFX5, ATP6V0D1, CALM1, GPR137, ACTR5, ACSBG1, AASDHPPT, TMCO1, HLA-DMA, PHKB, NUSAP1, MAPKAPK2, CDKN1C, USP14, ARL3, DMAC2L, ZNF10, SH3BP5, CFLAR, TSSK2, CTNND1, TMEM267, RPA3,
ATP6V0C, WDR83OS, BIN1, ASGR1, AIMP2, DDX3X, FHL2, EIF1AX, NIPSNAP1, JPT2, H2AC8, JADE2, JMJD6, ACTR2, FBXO11, CAPZA2, TSPAN4, FDFT1, COMT, EHMT1, LPGAT1, KCTD5, SPICE1, EDA, PRDX6,
BNC2, CTRL, KCND3, APBB2, GART, CALY, UBE3C, BCR, B3GALT1, DLK1, ZNF232, AKT3, APOBEC3G, CD63, CHL1, ANK2, TSKU, PRR15L, LOC1720, COG2, C11ORF48, HFE, EHD1, ABI2, ATP6V0E2,
CBS, DNAI2, NPR2, ELP5, TUBB6, BMP4, RAC2, CLN3, METRN, ERAP1, SLF2, EVI2B, EXOSC4, CRB1, ERGIC3, DNAJC6, KLF9, DAXX, CROCC, BAHCC1, NOC2L
